CPC003 PC3 24H-enrofloxacin-10.0
Homo sapiens, Enrichr library LINCS L1000 Chem Pert

Set type: genes differentially expressed after treatment with a drug or compound
Resource: https://clue.io/

Up-regulated or higher (28):
BAZ2A, JPT2, TCP11L1, SPICE1, ATP2A3, CCNC, DNAH3, ARHGAP28, PGAM1, NPEPL1, PRPF4, INHBE, AOAH, REEP4, CLCNKB, CHML, OSBPL7, NEU2, RPS6KB1, POLR2I, CHAC1, RTN3, WASHC3, POU4F2, TMPRSS3,
INO80B, NRXN2, IGFALS

Down-regulated or lower (20):
- RFX5 (regulatory factor X5)
- HADHB (hydroxyacyl-CoA dehydrogenase trifunctional multienzyme complex subunit beta)
- CASP10 (caspase 10)
- GATD3 (glutamine amidotransferase class 1 domain containing 3)
- CCL18 (C-C motif chemokine ligand 18)
- CYP1A1 (cytochrome P450 family 1 subfamily A member 1)
- HCG4B (HLA complex group 4B)
- HLTF (helicase like transcription factor)
- BIRC2 (baculoviral IAP repeat containing 2)
- HDGFL3 (HDGF like 3)
- CCDC92 (coiled-coil domain containing 92)
- ABCA5 (ATP binding cassette subfamily A member 5)
- TOP2A (DNA topoisomerase II alpha)
- CIB2 (calcium and integrin binding family member 2)
- CD47 (CD47 molecule)
- CACNB1 (calcium voltage-gated channel auxiliary subunit beta 1)
- CCDC33 (coiled-coil domain containing 33)
- DHRS2 (dehydrogenase/reductase 2)
- CAPN10 (calpain 10)
- EIF3M (eukaryotic translation initiation factor 3 subunit M)
